Gene list: methoxamine-2488
Species: Homo sapiens
Database: Harmonizome dataset CMAP Signatures of Differentially Expressed Genes for Small Molecules
Set type: small molecule perturbation
Association: gene-small molecule associations by differential expression of gene following small molecule perturbation
Measurement: gene expression by microarray

Increased expression (97):
- AAGAB (alpha and gamma adaptin binding protein)
- ACKR5 (atypical chemokine receptor 5)
- ACTC1 (actin alpha cardiac muscle 1)
- ADARB1 (adenosine deaminase RNA specific B1)
- ADD2 (adducin 2)
- AGT (angiotensinogen)
- ALDH3A1 (aldehyde dehydrogenase 3 family member A1)
- ALDH7A1 (aldehyde dehydrogenase 7 family member A1)
- ALDOB (aldolase, fructose-bisphosphate B)
- ARHGAP26 (Rho GTPase activating protein 26)
- ATAT1 (alpha tubulin acetyltransferase 1)
- BLTP1 (bridge-like lipid transfer protein family member 1)
- BMP1 (bone morphogenetic protein 1)
- BMPR2 (bone morphogenetic protein receptor type 2)
- CAMKK2 (calcium/calmodulin dependent protein kinase kinase 2)
- CASKIN2 (CASK interacting protein 2)
- CD22 (CD22 molecule)
- CD70 (CD70 molecule)
- CDC42 (cell division cycle 42)
- CFAP45 (cilia and flagella associated protein 45)
- CLCA2 (chloride channel accessory 2)
- CNN1 (calponin 1)
- CNOT2 (CCR4-NOT transcription complex subunit 2)
- CNTNAP1 (contactin associated protein 1)
- COL9A3 (collagen type IX alpha 3 chain)
- COPE (coat protein complex I subunit epsilon)
- CREM (cAMP responsive element modulator)
- CYRIA (CYFIP related Rac1 interactor A)
- DDC (dopa decarboxylase)
- DDN (dendrin)
- DDX6 (DEAD-box helicase 6)
- DHRS12 (dehydrogenase/reductase 12)
- DHX34 (DExH-box helicase 34)
- DOCK9 (dedicator of cytokinesis 9)
- DTX2 (deltex E3 ubiquitin ligase 2)
- ELAC1 (elaC ribonuclease Z 1)
- EPS15L1 (epidermal growth factor receptor pathway substrate 15 like 1)
- FABP3 (fatty acid binding protein 3)
- FLJ11292
- FOXP3 (forkhead box P3)
- FXYD2 (FXYD domain containing ion transport regulator 2)
- FZD4 (frizzled class receptor 4)
- GRM7 (glutamate metabotropic receptor 7)
- GRTP1 (growth hormone regulated TBC protein 1)
- GUCY1A2 (guanylate cyclase 1 soluble subunit alpha 2)
- HEG1 (heart development protein with EGF like domains 1)
- HGD (homogentisate 1,2-dioxygenase)
- IGHA1 (immunoglobulin heavy constant alpha 1)
- KCNIP1 (potassium voltage-gated channel interacting protein 1)
- KPLCE (KPRP N-terminal and LCE C-terminal like protein)
- KRT8P12 (keratin 8 pseudogene 12)
- LILRB2 (leukocyte immunoglobulin like receptor B2)
- LOXL3 (lysyl oxidase like 3)
- MAGI2 (membrane associated guanylate kinase, WW and PDZ domain containing 2)
- MCM3AP (minichromosome maintenance complex component 3 associated protein)
- MNMIP1 (manchette microtubule inner protein 1)
- MPP3 (MAGUK p55 scaffold protein 3)
- MTSS2 (MTSS I-BAR domain containing 2)
- MUC6 (mucin 6, oligomeric mucus/gel-forming (gene/pseudogene))
- NBR2 (neighbor of BRCA1 lncRNA 2)
- NEFM (neurofilament medium chain)
- NF2 (NF2, moesin-ezrin-radixin like (MERLIN) tumor suppressor)
- NMT2 (N-myristoyltransferase 2)
- NUDT18 (nudix hydrolase 18)
- PAK1 (p21 (RAC1) activated kinase 1)
- PDIA2 (protein disulfide isomerase family A member 2)
- PDK2 (pyruvate dehydrogenase kinase 2)
- PHEX (phosphate regulating endopeptidase X-linked)
- PIGQ (phosphatidylinositol glycan anchor biosynthesis class Q)
- PLP1 (proteolipid protein 1)
- PNPLA3 (patatin like domain 3, 1-acylglycerol-3-phosphate O-acyltransferase)
- PRB1 (proline rich protein BstNI subfamily 1)
- PRLH (prolactin releasing hormone)
- PROX1 (prospero homeobox 1)
- RAB11B (RAB11B, member RAS oncogene family)
- RANBP1 (RAN binding protein 1)
- RAPSN (receptor associated protein of the synapse)
- SBNO2 (strawberry notch homolog 2)
- SCN5A (sodium voltage-gated channel alpha subunit 5)
- SH3PXD2A (SH3 and PX domains 2A)
- SIRPA (signal regulatory protein alpha)
- SLC17A2 (solute carrier family 17 member 2)
- SMAD3 (SMAD family member 3)
- SNAPC5 (small nuclear RNA activating complex polypeptide 5)
- SOWAHC (sosondowah ankyrin repeat domain family member C)
- SPTBN5 (spectrin beta, non-erythrocytic 5)
- STARD13 (StAR related lipid transfer domain containing 13)
- STEAP4 (STEAP4 metalloreductase)
- TAL1 (TAL bHLH transcription factor 1, erythroid differentiation factor)
- TFAP2B (transcription factor AP-2 beta)
- TFPI (tissue factor pathway inhibitor)
- TK2 (thymidine kinase 2)
- TLN2 (talin 2)
- TMEM63A (transmembrane protein 63A)
- TMOD1 (tropomodulin 1)
- TOB2 (transducer of ERBB2, 2)
- XYLB (xylulokinase)

Decreased expression (98):
- ACADSB (acyl-CoA dehydrogenase short/branched chain)
- ACTR3B (actin related protein 3B)
- APOBEC3C (apolipoprotein B mRNA editing enzyme catalytic subunit 3C)
- ART1 (ADP-ribosyltransferase 1)
- B3GNT2 (UDP-GlcNAc:betaGal beta-1,3-N-acetylglucosaminyltransferase 2)
- BAG4 (BAG cochaperone 4)
- CARF (calcium responsive transcription factor)
- CCRL2 (C-C motif chemokine receptor like 2)
- CDC37L1 (cell division cycle 37 like 1, HSP90 cochaperone)
- CDR2L (cerebellar degeneration related protein 2 like)
- CHST7 (carbohydrate sulfotransferase 7)
- CLCF1 (cardiotrophin like cytokine factor 1)
- CNNM1 (cyclin and CBS domain divalent metal cation transport mediator 1)
- CYP17A1 (cytochrome P450 family 17 subfamily A member 1)
- DNAJB2 (DnaJ heat shock protein family (Hsp40) member B2)
- DYNC2H1 (dynein cytoplasmic 2 heavy chain 1)
- EML4 (EMAP like 4)
- ENTPD7 (ectonucleoside triphosphate diphosphohydrolase 7)
- FAAP100 (FA core complex associated protein 100)
- GABPA (GA binding protein transcription factor subunit alpha)
- GALK1 (galactokinase 1)
- GK3 (glycerol kinase 3)
- GNA12 (G protein subunit alpha 12)
- GNA13 (G protein subunit alpha 13)
- GPN2 (GPN-loop GTPase 2)
- GTF2I (general transcription factor IIi)
- GTF3C5 (general transcription factor IIIC subunit 5)
- GUF1 (GTP binding elongation factor GUF1)
- HERC6 (HECT and RLD domain containing E3 ubiquitin protein ligase family member 6)
- HSPA1L (heat shock protein family A (Hsp70) member 1 like)
- ICAM5 (intercellular adhesion molecule 5)
- IFI6 (interferon alpha inducible protein 6)
- INO80D (INO80 complex subunit D)
- KANSL1L (KAT8 regulatory NSL complex subunit 1 like)
- KCNMB3 (potassium calcium-activated channel subfamily M regulatory beta subunit 3)
- KCTD7 (potassium channel tetramerization domain containing 7)
- KLF1 (KLF transcription factor 1)
- LMTK1 (lemur tail kinase 1)
- LY6G6C (lymphocyte antigen 6 family member G6C)
- MCTP2 (multiple C2 and transmembrane domain containing 2)
- MICOS10P1 (MICOS10 pseudogene 1)
- MLPH (melanophilin)
- MPDU1 (mannose-P-dolichol utilization defect 1)
- NBEAL2 (neurobeachin like 2)
- NCALD (neurocalcin delta)
- NEAT1 (nuclear paraspeckle assembly transcript 1)
- NEDD4 (NEDD4 E3 ubiquitin protein ligase)
- NR1H3 (nuclear receptor subfamily 1 group H member 3)
- NT5M (5',3'-nucleotidase, mitochondrial)
- PADI2 (peptidyl arginine deiminase 2)
- PARG (poly(ADP-ribose) glycohydrolase)
- PGM3 (phosphoglucomutase 3)
- PGP (phosphoglycolate phosphatase)
- PHC1 (polyhomeotic homolog 1)
- PIK3R2 (phosphoinositide-3-kinase regulatory subunit 2)
- PLCD1 (phospholipase C delta 1)
- PNOC (prepronociceptin)
- POLL (DNA polymerase lambda)
- POM121L2 (POM121 transmembrane nucleoporin like 2)
- PORCN (porcupine O-acyltransferase)
- PYGB (glycogen phosphorylase B)
- QTRT1 (queuine tRNA-ribosyltransferase catalytic subunit 1)
- RAB3IL1 (RAB3A interacting protein like 1)
- RARS1 (arginyl-tRNA synthetase 1)
- RHOH (ras homolog family member H)
- RIGI (RNA sensor RIG-I)
- RIN1 (Ras and Rab interactor 1)
- RNF122 (ring finger protein 122)
- RPGR (retinitis pigmentosa GTPase regulator)
- RSPH14 (radial spoke head 14 homolog)
- RTL8C (retrotransposon Gag like 8C)
- SCAMP5 (secretory carrier membrane protein 5)
- SCG5 (secretogranin V)
- SERGEF (secretion regulating guanine nucleotide exchange factor)
- SGPP1 (sphingosine-1-phosphate phosphatase 1)
- SHPK (sedoheptulokinase)
- SLC7A7 (solute carrier family 7 member 7)
- SNX29P2 (sorting nexin 29 pseudogene 2)
- SPACA9 (sperm acrosome associated 9)
- ST8SIA4 (ST8 alpha-N-acetyl-neuraminide alpha-2,8-sialyltransferase 4)
- STX5 (syntaxin 5)
- SYNC (syncoilin, intermediate filament protein)
- TAOK1 (TAO kinase 1)
- TBC1D17 (TBC1 domain family member 17)
- TBCCD1 (TBCC domain containing 1)
- THRAP3 (thyroid hormone receptor associated protein 3)
- TMEM53 (transmembrane protein 53)
- TRAPPC14 (trafficking protein particle complex subunit 14)
- TRNAU1AP (tRNA selenocysteine 1 associated protein 1)
- TUBA4B (tubulin alpha 4b)
- VN1R1 (vomeronasal 1 receptor 1)
- VNN2 (vanin 2)
- WASF3 (WASP family member 3)
- WDR62 (WD repeat domain 62)
- YY2 (YY2 transcription factor)
- ZC2HC1A (zinc finger C2HC-type containing 1A)
- ZNF529 (zinc finger protein 529)
- ZNF747 (zinc finger protein 747)
